# 19 Physiologically Fed-State Shp GSE158359 1

Organism: Mus musculus
Source: Enrichr library RNAseq Automatic GEO Signatures Mouse
Set type: genes differentially expressed between conditions of a GEO RNA-seq study

Up-regulated or higher (250):
1810055G02Rik, 6430548M08Rik, Abr, Actb, Actg1, Alg12, Ang, Apcs, Apex1, Arf4, Arhgdia, Armcx3, Arpin, Brd2, Cad, Calr, Cpb2, Casz1, Ccdc149, Ccdc167, Ccl5, Ccl9, Ccnf, Cd14, Cd207,
Cd68, Cdk2ap2, Cdk5rap3, Cfb, Clptm1l, Cntnap1, Col4a1, Col4a2, Copg1, Cp, Cpne8, Creld2, Crybb3, Cxcl13, Cxcl9, Cyb561, Cybb, Cyp26b1, Cyp2c70, Ddost, Derl3, Dhdds, Crp, Dnajb11, Dnajc3,
Dpagt1, Dpp9, Dusp6, Edem2, Lbp, Eif6, Etv5, F11, Fabp5, Fabp7, Fbf1, Fcer1g, Fga, Fgb, Fgg, Fgl1, Fkbp11, Flot1, Fn1, Fpr2, Gale, Gmppa, Gmppb, Gnat1, Gsdmd,
H3c14, Hapln4, Herc6, Hp, Hpx, Hsp90b1, Hspa13, Hspa5, Hyou1, Dap, Ide, Ifi47, Ifitm2, Ifitm3, Ikbke, Il13ra1, Il1rn, Inhbe, Insc, Insig2, Irak3, Irf7, Isg15, Itgam, Itih3,
Itih4, Jak3, Jpt2, Kdelr2, Lcn2, Ldha, Lgals3bp, Lrg1, Lrrc59, Ly6a, Ly75, Maml3, Manf, Marco, Mettl1, Mlkl, Mogs, Morf4l2, Mpeg1, Ms4a6d, Msr1, Mt1, Mthfd2, Mthfr, Mtnr1a,
Mvp, Mycn, Mydgf, Nmi, Nans, Nek6, Nherf1, Nme6, Nr0b2, Nucb2, Oas1a, Oasl2, Orm1, Orm2, Ostc, P3h1, P4hb, Parp3, Pcyox1, Pdia3, Pdia4, Pdia6, Pgm3, Pla1a, Plin2,
Plpp5, Plscr1, Pnp, Ppib, Preb, Prg4, Prmt2ip, Psd4, Psen1, Psmb10, Psmb8, Pxmp4, Qsox1, Rnase4, RP24-560O24.2, Rpn1, Saa1, Saa2, Saa3, Saa4, Scfd1, Sdf2l1, Sec22b, Sec23b, Sec24d,
Sec61a1, Sec61b, Sec61g, Selenok, Selenos, Septin11, Serp1, Serpina10, Serpina3m, Serpina3n, Serpine1, Shc1, Siglece, Slc11a2, Slc13a5, Slc17a9, Slc30a10, Slc35b1, Slc39a7, Slc41a2, Snd1, Snrpa, Sod2, Xdh, Spcs2,
Spon2, Spry4, Srgn, Srm, Srp68, Srpra, Srprb, Srxn1, Ssr1, Ssr2, Ssr3, St6gal1, Stap2, Steap4, Stt3a, Sult1a1, Surf4, Syvn1, Tap2, Tapbp, Tapbpl, Tbrg1, Tceal8, Tgm2, Timp1,
Tmed3, Tmed9, Tmem176a, Tmem214, Tmem258, Tnfrsf23, Tpd52, Trabd, Tram1, Trib1, Trub2, Tubb2a, Txndc11, Txndc5, Uba5, Uba7, Ubd, Ube2l6, Unc119b, Vmn1r-ps128, Wars1, Wfdc17, Xbp1, Yipf2, Zbp1

Down-regulated or lower (250):
Dbp, Afmid, Sirt7, Shmt1, Cmbl, Slc16a12, Cryl1, Pex26, Cadm3, Nipsnap1, Cyp2c54, Gm28437, Ltbp4, Tmprss6, Selenbp1, Angptl3, Coq8a, Ncbp2as2, Aldh1a1, Adck5, Spc24, Ces1d, Cxcl12, Zfp97, Nr1h4,
Pkp4, S100a13, Slc18a1, Arhgef9, Cisd1, Ndufb10, Tesk2, Faah, Ahcyl, Gzf1, Nr1i3, Lrit2, Pard3b, Tef, Hibch, Asgr2, Angptl6, Acat3, Trmt2b, Gtf2i, Igfbp3, Ca5a, Arl4d, Atp6v0d2, Ddc,
Tk1, Akr1c13, Pgghg, Tmem63b, Slc25a11, Cabcoco1, Smad9, Acsm5, Fads6, Snai2, Arhgef19, Grsf1, Hpgd, Ugt2a3, Rdm1, Hnmt, Gm18776, Rps2-ps6, Esm1, Msh3, Ddah1, Usp2, Inmt, Gch1, Slc47a1,
Glod4, Dpys, Srd5a1, Akr1d1, Sult1d1, Degs1l, Fam234a, Galk1, Eno3, Myc, Hsd3b3, Pdk1, Gamt, Wee1, Papss2, Nox4, Hspa8, Tprkb, Ces1g, Sardh, Nmrk1, Asl, Per3, Cish, Sdc2,
Ppp1r9a, Upp2, Erbb4, Gm15387, Wfdc1, Eif4b, Dclk3, Ca14, Tmem135, Ethe1, Slc17a1, Ahr, Pemt, Cyp2a5, Fn3k, Acot12, Gls2, Ropn1l, Pygl, Hgd, C2cd2, Sema4g, Agmo, Ahcy, Akr1c19,
Lama1, H4c16, Slco1a4, Mapt, Cnmd, Fmo2, Nipal1, Lpin1, Macrod1, Rorc, Aifm3, Sbk1, Gm17084, Sdhd, Scd1, Phka2, Etnppl, Rhot1, Ptgr2, Mrpl15, Cyp2c50, Farp2, Hsd3b2, Naa60, Ndfip2,
Colec11, Pth1r, Socs2, Vldlr, Gm10382, Sult1b1, Cyp8b1, Slc10a1, Haus4, Eif4a2, Rdh16, Rad23a, Serpinb1a, Nrep, Cyp4f15, Ptms, Mthfd1, Gckr, Csad, Clec2h, D630039A03Rik, Sirt3, Ndrg2, Bphl, Etfrf1,
Bnip3, Pipox, Vdac1, Slc25a21, Aco2, Idh2, Nit2, Ugt2b5, Gm15746, Igfals, Keg1, Fdft1, Ca1, Lrit1, Tmem14c, Hagh, Cyp7a1, Abcc6, Emc9, Cyp2c37, Pmf1, Edn1, Fmo1, Dhcr24, Nampt,
Acsl1, Smg6, Pbld2, Acot13, Plcxd2, Zcchc2, Rabggtb, Hacl1, Mylk, Ndufa6, Phyhd1, Abhd14b, Mmp15, Depp1, Ccs, Tcea3, Stard7, Chac2, Sord, Akr1c20, Aspa, Angptl2, Acaa1b, Hook2, Dhtkd1,
Ttc39c, Vipr1, Ca3, Gas1, Sds, Acss2, Paics, Fdx1, Cyp51, Gstm4, Slc6a16, Slc25a23, Pah, Gm6136, Hdac11, Gtpbp4, Mocs2, Gm15542, Rmnd1, Slc12a7, Clec2d, Prodh2, Map1lc3a, Tle2, Dhdh

Study: GSE158359
